CPC009 PC3 6H-BRD-A86792397-10.0
Homo sapiens, Enrichr library LINCS L1000 Chem Pert

Set type: genes differentially expressed after treatment with a drug or compound
Resource: https://clue.io/

Up-regulated or higher (8):
- AAK1 (AP2 associated kinase 1)
- ALX3 (ALX homeobox 3)
- APEH (acylaminoacyl-peptide hydrolase)
- CRYGB (crystallin gamma B)
- DDX31 (DEAD-box helicase 31)
- EXOSC4 (exosome component 4)
- HEMK1 (HemK methyltransferase 1, mitochondrial release factors N(5)-glutamine)
- PTMA (prothymosin alpha)
